Set: PROKR2 knockdown 96h A549
Species: Homo sapiens
Database: Enrichr library L1000 Kinase and GPCR Perturbations
Set type: genes differentially expressed after knockdown, knockout, mutation or overexpression of the named gene
Resource: https://clue.io/

Up-regulated or higher (300):
ABHD18, ABRAXAS2, ACP1, ADAP2, ADCY6, AGAP2, AGO4, AKAP3, AKAP8L, AKIP1, APBA3, APC2, ARHGDIB, ARHGEF26, ASB7, ASIC2, ASMTL-AS1, BMPR2, BPNT1, BRIX1, C5AR2, CACNA1B, CACNA1I, CADM4, CAMK2A,
CAPN10, CAPN2, CBX4, CCDC30, CCDC57, CCT8L2, CEACAM4, CELA2B, CELA3A, CEP164, CEP43, CFAP45, CFTR, CHRNA1, CLCN6, CLUH, CLUL1, CORT, CPEB3, CRK, CRYBA1, CRYBA2, CSPP1, CST2, CTAGE9,
CXCL13, CXCR4, CYP2A13, DCAF8, DDO, DDX21, DENND2B, DHRS1, DHRS12, DISC1, DMWD, DNAH2, DRC11, DTWD1, DUSP11, DUSP26, EDA, EFL1, EHD4, ELL, EMSY, EP300, EPHB4, ERAP2, ERICH1,
FAM135A, FAM182A, FASLG, FBXW10B, FLJ20712, FNDC8, FOXO4, FPGT, FRMD4B, FSCN2, GABRR2, GFOD2, GH1, GH2, GJD2, GMIP, GON4L, GPATCH4, GPR162, GPR50, GPR65, GRAP, GRK1, GTF2F2, H2BC11,
H2BC17, HCFC1, HDAC11, HECW1, HOXA7, HPR, HSD11B1, IBTK, ICAM5, IDH2, IKZF3, IKZF4, IL1RAPL2, IL26, IL32, INPP4A, INTS9, IQCC, ITIH3, KCNC2, KCNG2, KCNH1, KDSR, KIAA0319, KIR2DS3,
KLHL9, KPLCE, KPNB1, KRABD4, LILRA5, LINC00588, LOC100130331, LOC100130741, LOC100506935, LOC100507009, LPCAT4, LRRC3, MAP4, MAPK4, ME2, ME3, MEF2D, MEX3D, MGAT4C, MGC2752, MIF, MINDY2, MIR600HG, MKRN7P, MLF2,
MRM3, MRPS31, MTCH1, MTCL2, MTG1, MUC7, MYBPH, MYL10, MYO6, NAB2, NAIP, NBEA, NCR1, NCR3, NDST4, NEK4, NFATC4, NFE2L2, NFKB2, NHLRC2, NME8, NOX3, NOX5, NPHP1, NPHP4,
NPIPB3, NPPA, NR5A1, NRDE2, NTN1, NTSR2, NUP160, OAZ1, OLAH, OLIG2, OPRK1, OTOF, PCDHA10, PCDHA5, PCDHA9, PCDHB12, PCDHB3, PCNX1, PDCD2, PDE1C, PDX1, PEX12, PHLPP1, PIWIL2, PKD2L2,
PLEKHG3, PLIN2, PNLIPRP1, POFUT2, POLG, POLR2J4, POU3F1, PRAMEF12, PRDM10, PRDM8, PRELID3A, PRKCG, PRLH, PROP1, PRRC2B, PSD, PTAFR, PTGER4, PTPN21, PTTG2, RAP2B, RASGRF1, RBMX, RBP3, REG1CP,
REPS1, RNMT, RPL23AP7, RPL6, RPS6, RRS1, RXFP3, S1PR4, SERPINA3, SERPINI2, SHH, SLC17A4, SLC22A11, SLC2A4, SLC49A3, SLC4A5, SLC9A3, SLFN12, SMG9, SNCA, SNX1, SNX13, ST3GAL1, STXBP3, STXBP5L,
SUGP1, SUGP2, SYN3, TAOK2, TAS2R1, TECTA, TFF3, THAP3, THAP9, THRB, TLE6, TLR4, TMEM212, TNFSF12, TNPO2, TRIP11, TRMT9B, TSPAN2, TSPY1, TTLL5, TULP4, TXNIP, UBE2K, UBE2O, UBXN2B,
UEVLD, USH2A, USO1, UTS2, VCX2, VENTXP1, WDFY3, WDR25, WNT8B, YIPF6, ZBTB7B, ZFHX2, ZFP30, ZNF214, ZNF302, ZNF335, ZNF44, ZNF471, ZNF493, ZNF613, ZNF646, ZNF749, ZNF787, ZSCAN12, ZSCAN9

Down-regulated or lower (300):
ERCC6L, EXTL2, KLF8, GUCA1B, PIK3C3, LPAL2, TGM3, NUP62CL, ANAPC10, EIF4G2, PLCB2, SZRD1, IGSF3, KLKB1, FGF3, MBD5, GAPDHS, HOMER3, ABI2, NLGN3, DCP2, USP24, ANXA4, SEMG1, PKD2L1,
PSMG1, MGAT4B, SLC5A5, CHEK2, TMEM106B, SAP130, CNGB3, TCF7, POLQ, CIDEB, TOR1A, SMG6, LIMD1, PLK4, CROCC, RECQL5, URGCP, EEF1D, ANTXR1, EEF1AKMT2, SPDL1, KRT32, CCSER2, TMBIM4, FGF7,
FOXM1, CXCR1, ARHGEF3, FOS, RIN3, SLC45A2, TMPO, PPP4R3A, SAV1, SKP2, CHTOP, ATP7A, H2AX, KAT6A, ZNF267, MMP27, SYT13, SLC7A1, SPON2, LHX5, PKLR, SLC5A2, NAALADL1, MLH1, SHPK,
TP53AIP1, STMN1, POLE2, PFN1, CHRNA4, C1QBP, SRSF7, COL18A1, RPS28, NEUROD4, ZNF32, TMEM248, GNG3, YIPF1, MLEC, PANX1, CLDN11, CSRP2, WAPL, SSX5, LOC100287590, MBNL1, ATP5MC2, PTCD1, GSTA3,
RAB3D, LENEP, NME1, SCNN1G, PHOX2A, LY6G6E, TMEM62, HSPA6, AP1G2, CSTF1, PSMB6, STOML2, FAM174C, OR52A1, EDC4, RPL23A, CD96, TOP3B, CIAO1, TMSB10, SPATA2L, TEX41, WASHC3, H2AZ1, RPL27A,
RASA3, DEPDC1, DOCK9, RNASET2, PARP6, TTLL4, GSTCD, TOE1, CR2, ZNF177, AP1S1, TRAPPC6A, OSBPL10, PGRMC1, ZNF675, MYCBP2, SLC2A4RG, CDKN2A-AS1, HMX1, AIMP2, KMT5A, EAF2, IQCB1, POU5F1P3, UNC5C,
TRAPPC12, FOXN2, CSTF2, PRODH2, HEXA, TPRKB, NUP37, NUP107, PIK3R5, INSRR, ECSIT, PGAP2, THAP4, RRP7A, DOC2B, AFF1, APOM, ANKRD26, VPS52, SORT1, TSPAN9, PON1, MYNN, TOMM70, SLC37A4,
SLC7A4, NSF, H2AC8, RBCK1, SLC2A1, RBM5, TYMS, TOP3A, ZNF253, CARM1, NIPBL, COX6B1, NAA80, NDUFA7, TIMELESS, RRH, ADGRF5, HERC6, CLDN14, TMEM74B, CRABP1, FRMD8, CHD4, NSUN5, NUP214,
SLAMF1, SYT2, AK2, DBNDD1, NFATC1, KRT81, THAP1, TMEM100, DPYSL2, POLR2C, CASP8, CBL, PSG7, CDC42, SETD2, COPS7B, MYBPC3, DDX50, ERCC3, CRADD, OBSCN, ZNF286A, THOC5, PTCH2, CAMTA1,
SMC2, TSN, ETNK2, KIF24, TNFRSF11B, AOC1, NAA60, H4C2, FBXO5, UQCR10, GOLGA7, SH3TC2, SF3B2, ATP2C1, F2RL3, HADHB, SLIT3, POU6F1, MAPK8, ADPRH, DDX49, WDR4, MRM2, ZBTB24, SEPTIN9,
XPOT, DYRK1A, PUS1, TULP1, VPS9D1, YY1, MRPL4, BRCA1, BLOC1S1, PRKCA, MPP1, ABCG4, CENPM, PCM1, NEU3, NUP43, KRR1, KPNA2, OR5I1, DPF3, SLC33A1, UNC119, CDH7, CAND1, PPM1G,
NRBP1, ZWINT, LSM5, RNASE6, POLB, DNAJC1, CENPC, NCAPG2, ELF3, UCHL5, EEF1A2, PLA2G3, CDC20, H3C6, CREBBP, PRRG2, RASSF7, UBA7, POLR3K, RUFY3, CNIH3, MCM3AP, ID2B, PCNP, HMGN1
